Organism: Homo sapiens
Source: Harmonizome dataset LINCS L1000 CMAP Signatures of Differentially Expressed Genes for Small Molecules
Set type: small molecule perturbation
Association: gene-small molecule associations by differential expression of gene following small molecule perturbation
Measurement: gene expression by L1000 assay

Increased expression (113):
1060P11.3, ABHD3, ADM, AKR1B10, AKR1C1, AKR1C2, APOBEC3B, ASNS, ATF3, ATF4, BAG3, BTG1, BTG3, CA1, CBR3, CD163, CD58, CD9, CDKN1A, CLU, CTNNA1, CTSL, CYB5R1, DDIT3, DDIT4,
DNAJB1, DNAJB2, DNAJB9, DSP, DUSP5, EMP1, EZR, FN1, FOSL1, FOSL2, FOXO3, GADD45B, GCLC, GCLM, GEM, GUSBP11, HERPUD1, HMOX1, HSPA13, HSPA1A, HSPA5, HSPA6, HSPH1, IER5, IFI27,
IFRD1, IGKC, IGKV1-5, IGKV3-20, IGKV4-1, IGLJ3, IGLV2-23, IL1A, IL1R2, INSIG1, JMJD6, JUN, KCNK1, KLF6, KLF9, KLHL24, KRT16, KRT17, KRT5, KRT6A, KRT6B, LAMA3, LPAR1, MAFF, MAP1LC3B,
MIR22HG, MSX1, MT1M, MT1X, NAMPT, NFIL3, NPC1, NTRK2, NUPR1, ODC1, OSER1, PHLDA1, PKP1, PLAUR, PPP1R15A, RCAN1, RELB, RIOK3, S100A2, S100A9, SCRG1, SELE, SERPINB2, SERPINH1, SFN,
SH3BGR, SLC2A3, SLC3A2, SLC7A11, SPAG9, SQSTM1, STC2, TGFBI, TIMP3, TUBB2A, TUFT1, TXNRD1, UGDH

Decreased expression (46):
- ADH1B (alcohol dehydrogenase 1B (class I), beta polypeptide)
- ANOS1 (anosmin 1)
- ARF3 (ARF GTPase 3)
- ARHGDIB (Rho GDP dissociation inhibitor beta)
- ARL6IP5 (ARF like GTPase 6 interacting protein 5)
- AURKA (aurora kinase A)
- B3GNT1
- BMP4 (bone morphogenetic protein 4)
- CCNA2 (cyclin A2)
- CCNF (cyclin F)
- CENPA (centromere protein A)
- ERBB2 (erb-b2 receptor tyrosine kinase 2)
- ERBB3 (erb-b2 receptor tyrosine kinase 3)
- GATA2 (GATA binding protein 2)
- GNAS (GNAS complex locus)
- GOLGA8A (golgin A8 family member A)
- GUCY1A1 (guanylate cyclase 1 soluble subunit alpha 1)
- HOPX (HOP homeobox)
- HOXA5 (homeobox A5)
- KIAA0485
- LIG1 (DNA ligase 1)
- MACF1 (microtubule actin crosslinking factor 1)
- MGP (matrix Gla protein)
- MXRA5 (matrix remodeling associated 5)
- MYH10 (myosin heavy chain 10)
- NAV2 (neuron navigator 2)
- NFIB (nuclear factor I B)
- NPY1R (neuropeptide Y receptor Y1)
- NR2F1 (nuclear receptor subfamily 2 group F member 1)
- NR2F6 (nuclear receptor subfamily 2 group F member 6)
- NUAK1 (NUAK family kinase 1)
- PECAM1 (platelet and endothelial cell adhesion molecule 1)
- PIK3C2B (phosphatidylinositol-4-phosphate 3-kinase catalytic subunit type 2 beta)
- PLAAT4 (phospholipase A and acyltransferase 4)
- PLK1 (polo like kinase 1)
- PTGIS (prostaglandin I2 synthase)
- RIOX1 (ribosomal oxygenase 1)
- RPS11 (ribosomal protein S11)
- SLC35E2B (solute carrier family 35 member E2B)
- SORL1 (sortilin related receptor 1)
- SOX4 (SRY-box transcription factor 4)
- SUV39H1 (SUV39H1 histone lysine methyltransferase)
- TFPI2 (tissue factor pathway inhibitor 2)
- TUBB (tubulin beta class I)
- TYRP1 (tyrosinase related protein 1)
- ZNF185 (zinc finger protein 185 with LIM domain)

Gene set: BRD-A11007541_B4313_HT29_6.0_h_10.0_um
